# Kir4 1-Dependent Astrocyte-Fast Peak GSE111148 1

Organism: Mus musculus
Source: Enrichr library RNAseq Automatic GEO Signatures Mouse
Set type: genes differentially expressed between conditions of a GEO RNA-seq study

Up-regulated or higher (250):
2610021A01Rik, Abcc4, Abhd8, Abi3bp, Acacb, Ackr4, Acsm5, Adamts10, Akap9, Akt2, Aldh1a1, Aldh1l1, Alg8, Amer1, Angpt1, Ank, Ano3, Anxa6, Dao, Aox1, Appl2, Aqp4, Arhgap21, Arhgef12, Arid5a,
Art3, Asap3, Astn1, Atp10d, Atp1a1, Atp7a, Bcl2l13, Bcl9l, Boc, Cacna1a, Cars1, Ccdc184, Cd44, Cdh2, Cdk5rap2, Cimip2a, Cmklr1, Cmpk2, Col16a1, Col5a3, Cpne2, Cpxm1, Crb2, Ctdsp2, Ctdspl,
Cthrc1, Ctif, Cybrd1, Daam2, Dnah7b, Dpp7, Dpp8, Drp2, Dst, Dtx4, Dusp1, Egln3, Eno1b, Epha4, Ephx1, Eps8, Esrrg, Fabp7, Fam20a, Fam81a, Fmod, Fndc3b, Fndc3c1, Frem2, Fzd3,
Fzd9, Gabra4, Gabrb1, Gdf15, Gm17455, Gm2223, Gm27005, Gm7694, Gm7804, Gm973, Gpnmb, Gpr156, Gpr173, Gpx8, Grhl1, Grik3, H2bc4, Hapln1, Hapln4, Hoxc6, Hpgd, Hsd17b7, Hsdl2, Htr2a, Igfbp2,
Igfbp4, Igsf9, Inka2, Iqgap2, Irf2bpl, Itpa, Itpkb, Kcna2, Kcnh6, Kcnip1, Kcnj3, Kcnn2, Kcnq4, Kdm3a, Kremen1, Ldha, Loxl1, Lrrc1, Lrrn1, Mapk8ip2, Mapkap1, MARC2, Marchf3, Metap1d, Mfge8,
Mllt3, Mrc2, Mrpl4, Mtus1, Mxra8, Myo1e, Naa60, Nab2, Nadk, Naprt, Ncam2, Nebl, Nell2, Neto2, Notch1, Notch2, Nrip1, Nrxn3, Numa1, Nup155, Nxt2, Or10g3, Id3, Orai1, Osgin2,
P4ha3, Pcdhb18, Pcnt, Pdgfrl, Pfkfb3, Pgbd5, Phlpp1, Pigm, Pik3c2b, Pla2g5, Pla2g7, Plac9, Plekha7, Plekhb1, Plod1, Plod2, Pls1, Plxnb2, Pou3f4, Ppil6, Preb, Prelp, Prkg1, Prss35, Pstpip1,
Ptbp1, Ptgds, Ptgs1, Pvr, R3hdm2, Rab31, Rab36, Rbms3, Rdh13, Retreg1, Rfx2, Rnf24, Rnf44, Robo2, Rpl31-ps8, S100a10, Samd9l, Scrn1, Sctr, Septin9, Sgsh, Sirt7, Slamf9, Slc25a34, Slc25a42,
Slc2a1, Slc38a1, Slc38a2, Slc43a3, Smad4, Sned1, Snx33, Socs3, Sox21, Sox5, Sp1, Spag5, Sqle, St3gal2, St8sia5, Stard9, Stk10, Taf13, Tank, Tax1bp1, Tbc1d30, Tbcel, Tead1, Tle3, Tmem37,
Tmem53, Tmem86b, Tmem98, Tram2, Trim62, Trim9, Trp63, Ttpa, Tubb4b, Ubxn10, Ugp2, Usp19, Usp35, Usp53, Vim, Wdr81, Wwc2, Wwtr1, Ywhaq-ps3, Zfp106, Zfp521, Zfp612, Zfp994, Zhx3, Zic2

Down-regulated or lower (250):
2310022B05Rik, 5031439G07Rik, Aatk, Abca6, Ablim2, Acss2, Add2, Adgrg6, Ajm1, Ak1, Aldh5a1, Alms1-ps2, Alpl, Amy1, Antkmt, Apcdd1, Aplp1, Arglu1, Arhgap42, Atp11b, Atp2b4, AW822252, BC031181, Bcat1, Begain,
Cables1, Calb1, Camk2b, Caskin1, Ccdc106, Ccdc136, Celsr2, Cfap96, Chadl, Chst3, Cntn1, Col12a1, Col1a2, Col9a2, Comt, Cox6c, Cpne6, CR974586.2, CR974586.6, Ctcfl, Ctso, Cyp2j6, D630003M21Rik, Dars1, Dgki,
Gpt, Dpp6, Dpyd, Dr1, Dusp16, Dynll1, Ednra, Efr3b, Egfl6, Eif4a1, Elmo2, Entpd2, Epha7, Errfi1, Evi5l, Extl1, Eya4, Fat4, Fbxl19, Fem1a, Ferry3, Fhl3, Fn3krp, Frem1, Fzd1,
Fzd2, Gabbr1, Gabrg3, Gad2, Gba2, Gcnt4, Get1, Gfod1, Gli1, Gm10600, Gm11627, Gm13301, Gm13302, Gm15446, Gm15515, Gm21093, Gm2163, Gm29216, Gpatch2, Gpr153, Gpr17, Greb1, Gria1, Gria2, Grin2b,
Grin2c, Gxylt2, Hdac9, Heyl, Hhip, Hif3a, Homer2, Hsph1, Ift27, Igdcc4, Igsf1, Igsf21, Insrr, Insyn1, Itih3, Kcnj10, Kcnmb4, Kcnn3, Kcnt1, Kcnt2, Krabd3, Lama1, Lama2, Lgr6, Lix1,
Lnx1, Lrrc32, Lrrc7, Lrtm2, Lsr, Macrod2, Mal, Mall, Mars2, Mc1r, Mcf2l, Mid1ip1, Mllt11, Mog, Pfn2, Mpi, Mpzl1, Mrpl36, Mtx3, Nat8l, Ndnf, Ndp, Ndst3, Neu4, Npffr1,
Nprl2, Nrg1, Ntrk2, Ntsr2, Nudt13, Opa3, Ophn1, Ostm1, Pabpn1, Parp6, Parp9, Pcdh11x, Pecam1, Pfdn4, Pglyrp1, Phkg1, Phpt1, Piezo2, Pkp4, Pla2g3, Pllp, Plxnb1, Pmpcb, Pnkd, Pole,
Ppfibp1, Prdx2, Prkcd, Proca1, Ptchd4, Ptprn2, Pxdc1, Pyroxd2, Racgap1, Rbmx, Reln, Rhou, Rin2, Rnd3, Ror1, RP23-296K6.1, RP23-430L2.2, Rps24-ps3, Rps6ka2, S100a1, Sapcd2, Scd2, Scfd1, Scn1b, Scube1,
Sez6, Sfrp2, Sft2d2, Sh3gl3, Shisa4, Slc35e4, Slc43a2, Slitrk1, Slx1b, Smyd1, Sncb, Sox18, Stkld1, Stmn4, Stox2, Stx1b, Syndig1l, Syp, Syt11, Tbata, Tek, Tes, Tjap1, Tle2, Tlr2,
Tmc7, Tmeff2, Tmem117, Tmem176a, Tmem178b, Tmsb4x, Trpc5, Trub1, Tspan3, Tspan6, Ttyh1, Ttyh3, Txnip, Unc13c, Vopp1, Vps9d1, Vxn, Wnk2, Wnt7b, Ybx2, Zc3hav1, Zdhhc17, Zfp72, Zfp862-ps, Zfr2

Study: GSE111148
